# CPC009 HCC515 6H-BRD-K40373196-10.0

Organism: Homo sapiens
Source: Enrichr library LINCS L1000 Chem Pert
Set type: genes differentially expressed after treatment with a drug or compound
Resource: https://clue.io/

Up-regulated or higher (47):
AASS ABCA5 ADCYAP1 ADH5 ANAPC13 APOC1 ARHGAP19 ARHGAP22 ARHGEF6 BSPRY CCL25 CENPC CEP76 CHAF1B COL11A2 CRBN CRTC3 CRY2 DGCR11 DICER1 DVL1 EDA EML3 FAIM FBXL12
FNBP1 FOXC2 FOXG1 GINS3 H4C4 HEMK1 HOMER2 HSP90B1 HSPH1 IGHM JPT2 KCNJ12 KLHL21 NREP OLFML2B PHGDH POLG2 PTK2B STAMBP TRIM13 UTP14A ZNF586

Down-regulated or lower (33):
B4GALT7, ETF1, COPS8, ARID5B, ACO2, AMDHD2, DAXX, APOOL, DDB2, CLEC7A, PDE4DIP, HIF3A, DCAF6, PPID, EIF5A, EMX1, CD8B, ARHGAP32, ADCY2, CDC14B, CRB1, CAMK2B, ABHD2, HBB, TAPBPL,
ASCL1, GNG5, ENPP1, IDH2, B3GNT3, DSP, COX7A2, ARHGAP33
